Gene list: CRCGN016_MCF10A.WT.HP_24H:A17
Species: Homo sapiens
Database: Harmonizome dataset Carcinogenome Chemical Perturbation Carcinogenicity Signatures
Description: cb7950998 perturbation at 24 h in MCF10A.WT.HP (Carcinogenome)
Set type: small molecule perturbation
Association: gene-small molecule perturbation associations by differential expression of gene following small molecule perturbation
Measurement: gene expression by L1000 assay

Increased expression (1000):
HMOX1, HSPA1A, IGFBP3, GADD45B, FOS, CXCL2, HSPA6, DNAJB2, CCL3L3, CXCL3, ABL2, EGR1, HSPA1B, ARID5B, RELB, PMAIP1, COMP, CADM1, TERT, MMP1, PPP1R15A, H2BC3, TICAM1, ATF3, ARC,
CXCR4, ABHD4, ARHGEF2, CLDN14, TRIB1, CPSF4, ZNF550, RAB21, TIMP2, RGS16, PTGS2, P4HA2, GPATCH2L, ACKR3, IFT54, FSHR, ADAMTS5, UGDH, AIPL1, AANAT, DNAJB1, PYHIN1, SEC14L5, TEP1, PTK2B,
MMP9, PHKG2, H2BC17, H2BC11, EGF, NFKBIE, RAP1GAP, ADAM2, ZXDB, PDHA2, ETS1, TCP10L, FGD2, BAG3, ZNF225, CYSLTR1, ZNF155, RMC1, IL26, DOT1L, CHRNB4, SQSTM1, CDK3, ADM, COL11A1,
PDE12, AP4E1, NACAD, CAPN9, ZNG1A, PTGDR2, H3-4, OR10H3, RFX3, FRMPD4, PPP1R13B, GHRH, IL22, CCL4, KDM6B, WFS1, ALOXE3, LINC02854, NFKBIB, ZNF222, PAX8, NABP1, MAG, DAO, RUSC2,
SLC9A3, P2RY4, DYRK3, OR10J1, CIAO3, ANKRD37, USH2A, ZNF154, C5, VEGFA, ZNF426, FUT1, PCDHB8, ARID3A, MLNR, CAPN11, GALR2, KLHL21, BTG1, TREH, ZNF81, PRAMEF10, CNGA3, CRX, TESK1,
RALA, ZNF235, DENND2A, IFNA8, ANGPTL2, PDE6H, MLLT1, FICD, HSD17B6, CLIP3, YOD1, CD101, MMP13, SLC2A4, JUN, DUSP21, MYL9, TAAR5, A4GNT, GTPBP10, H1-5, IKZF3, GPR50, RFPL1, TP53BP2,
DUSP8, MSX2, TAS2R1, ZNF682, CCL2, KIF26B, IFNA2, UBQLN3, TTYH1, ZNF780B, OMP, XIAP, TAS2R3, NXF3, MOB3B, KIT, OR2W1, OPN1MW3, OR11A1, CLEC5A, KRT83, VN1R1, TMEM8B, HAPLN2, IFNW1,
PRKG1, NPVF, ZBTB3, LEFTY1, CELA2B, CA5B, PPP4R4, PALM, LYN, BLK, DGKE, ZNF80, GHSR, ZFP36, ZMIZ1, EMX1, FSCN2, KCNA1, SIGLEC6, TPO, ANKS1B, PWWP3A, NOP53, OR12D3, APOE,
STON1-GTF2A1L, PHAF1, GJA9, ZNF407, OR1E1, MC5R, GRIK4, DNAI4, IKZF1, SSTR1, GTPBP2, CACNA1C, LYZL6, PTPN21, TSBP1, AGTR2, GCM2, GPR75, BMP4, AIFM2, IFNA1, SLC25A30, HSPA1L, ZNF549, CNKSR2,
PLA2G2F, THRB, MYBPH, NPHP1, CFAP68, WRNIP1, ZNF701, MTMR10, CABP5, TIGD6, NEUROG3, SAGE1, AOC2, TJAP1, ZNF345, PPEF2, ICAM5, NPBWR2, FGF18, POLI, OVOL1, ZNF385D, LIN37, FAM131B, EGR4,
PDE6C, SSX1, PAX4, SSTR4, RBPJL, KCNE2, SLC34A1, LOC102724652, OSGIN2, PITPNM3, CNTNAP3B, NTN3, GCNT4, STC1, TEX12, TNIP1, ZFPM2, ARMCX5-GPRASP2, IMPG1, FGF20, CPLX3, DGKB, RNF17, PDYN, PIK3CA,
KIF24, SPANXB1, ARL4C, AMOTL2, RCBTB2, ZNF674, LILRB5, PCDH17, SYNDIG1, MORC1, KCNG2, EXOC6B, TSPO2, ZNF471, ZC3H12A, THPO, RAG2, SCNN1D, PRH1-TAS2R14, ELL, FAT1, MMAB, FOSB, PLCL1, OR2J3,
GRK4, PRDM9, HDAC9, IL9, IER5, CCL15, AJAP1, CHD6, CALCR, SPINK4, IL11, MAGEB3, ASCL2, AMELX, NHERF2, ZNF221, LOC100996750, FOXD3, TCEANC2, EMILIN2, MGAM2, F2RL2, LSR, OR2C1, DIAPH3,
ONECUT1, KLHL1, TREX2, ZBTB33, HABP2, SOX18, SLC4A3, FAM135A, H2BC15, GRIN2A, ABCD2, HPSE2, LMAN1L, FGF8, TREML2, ULBP1, CSRNP2, KCNH6, NMBR, ACVRL1, CCR9, POU1F1, RASGRP3, DNMT3A, NRDE2,
H3C7, SOX14, EPHA3, NPY4R2, CBARP, AGPAT4, CHST1, TOP3B, IL23A, KMT2D, IL17F, SCN3A, PHF14, ANP32D, TNFRSF11A, CEBPE, TBCEL, STX3, CETN1, PCDHA6, GLRA3, TEX28, GPR63, ADAM21, KLC3,
GHR, AKAP5, TULP2, WNT6, POU6F2, PCDHGA11, TACR3, SPO11, CHRM5, GNRHR, DNAJB9, HTRA1, NFKB2, QPCTL, SLC5A2, OPRK1, SART1, ADTRP, CDH9, GPR85, BACH2, SRY, GRID2, ZNF214, RFX4,
LOC128125814, PKD2L2, IL1B, TBC1D31, TAF4B, CYLC2, GATA6, KRT86, RAVER2, ADAM11, LRTM1, WIF1, ZNF34, TXNRD1, ITFG1, PEA15, ASXL3, CA4, CRYBA4, DNAH2, TTC22, RASA4B, ZBTB39, ACSM1, CNMD,
CDY1, ID2, HOXC5, HOXD12, FEZF2, SPIN2A, RNF32, TRIM49B, TCP11, ACR, MCHR1, SEMA3D, IFNA5, SMIM29, ATP8B3, MAGIX, MACO1, TAS2R16, EMSY, PPARGC1B, PRMT8, PPARD, SPATA17, ADRA1B, KIAA1614,
DNAJC6, SEMA3E, LFNG, ARHGAP6, CEP41, ZNF613, KNL1, FOXH1, FFAR3, COQ8B, GABRG3, CHAC1, NTNG2, COL8A2, PARM1, SPOCK3, BTG4, GNAT2, FGF22, FGF5, OR1D4, ZNF157, GMEB2, CIRSR, NEUROG2,
ZNF749, TAPT1, CIBAR1, PACC1, C5AR2, RUNDC3A, ZNF362, ST8SIA3, GYPE, CTAGE1, DRP2, OR7C2, CRB1, IRGC, NACA2, PFKFB3, GNAT1, GRIK3, PNLIPRP1, RIPPLY3, ARSA, GCM1, ADAMTS20, ISG20, PPEF1,
PGR, PRAMEF13, NMUR1, ASCL3, YIPF1, TRIM36, MAGEC3, PAF1, KCNMB3, KATNIP, ARHGEF38, TRPC7, MTRF1L, H1-2, CFAP43, LCOR, CLN8, CDKL5, SLC30A4, APOBR, IFNA7, KRTAP2-3, SLC4A8, NHERF4, LBX1,
OR2J2, ALAS1, VPS50, AGAP2, AMH, FOXB1, H2BC9, TMEM158, OR2S2, PGK2, PKDREJ, TBR1, HTR1B, TSKS, UCP1, MOCS1, PTTG2, PODNL1, SLC9A2, CRLF2, TSPAN2, IFNA16, IFNA21, TES, RAI2,
SCN11A, FAABTP, TAS2R13, KIAA0408, PCDHA2, PEX5L, SPDEF, GPR32, PLSCR2, LRRTM2, CCDC87, KERA, MATN3, SWAP70, INHBA, ZPBP, DIPK2B, CDKL1, PBOV1, H2AP, MAFF, CD72, RRH, FOLH1, GRM6,
PHF13, STX4, FRMPD1, DNAH6, PLAC1, KLK14, STXBP5L, SCRT1, SPICE1, HCN4, ADGB, OCM2, BRDT, GRIN2B, NOTCH1, ANO2, NDRG1, DOCK5, PROP1, GSG1, CAB39L, GRM5, ZBTB17, BRSK2, RUNX1,
OR2H1, VHL, EPS8L1, GID4, RAPGEF3, POU4F3, TSSK2, NPAP1, EFHD1, PPP1R14D, TLX2, FGF23, ANKRD44, ZKSCAN8, KRTAP9-9, ZNF234, ZNF304, ADCY10, CRISP3, CD83, LRIT1, TLL2, GPRC5D, CSDC2, DCUN1D2,
C6orf89, NEUROD4, NR4A3, CHRNG, RIC3, KCNA10, SHCBP1L, CCDC144A, JHY, SEPTIN4, OR2F2, RPE65, H2BC6, CHRM2, DLGAP2, TMC7, OR3A1, MC3R, RHCE, CHRNA10, TMEM143, HAO1, S1PR5, OR10H2, PRKCE,
IRF9, B3GALT4, ADARB2, NSUN7, EFR3B, IFNA10, PCDHB1, PRSS23, RAD21L1, CTRL, SYNGR4, UBASH3A, SIGLEC9, VCPIP1, TLL1, PPFIA2, KRT12, ZXDA, MOBP, MMP10, RFPL3, SMURF1, CERK, GNRH1, ZNF391,
ADAMTS12, TNP2, MARCHF2, ETV2, TEX13A, BTC, ZFTA, PCDHGA1, FCRLB, NXPH4, ZBTB10, CDPF1, ZNF440, TRPC4, ST18, CEP164, TEX15, CYB5R2, H2BC4, RHAG, GLRX, USP29, JUND, PURG, TRPA1,
FKRP, IL33R, HTR1E, AGBL3, CCDC121, LRRC2, SKIL, ETV3, DRD1, TBC1D17, P2RX3, SPACA1, IL25, DGKI, SLC28A3, BARX1, NCR1, IL10, SERPINB10, GFM1, TRIM10, PRSS50, MMP3, TRIM49D2, H2BC21,
GABRA4, EGR3, VENTX, RGS2, CDH20, HIC1, OR2B6, CSF2, LEP, H2BC12, BTNL2, MYRF, HYOU1, CCT8L2, HHLA1, TAS2R7, ADRA2A, MSH4, CUBN, APOL5, EYA3, TMEM74B, ELOA2, ZNF224, PSORS1C1,
RAP2A, CCL20, COL19A1, CBLIF, KLF13, ITGB1BP2, DIPK1A, CNTN2, OR7A10, ZNF460, ZNF136, MYO16, TAS2R9, RNF125, KLF8, ESS2, PLIN2, STRN, LOC124906280, ZNF8, KIR3DL1, OR3A2, SGTA, TAAR2, MAGEA8,
IFT70A, PCDHGA9, ATXN3L, FRMD1, CACNA1E, KCNK10, OVOL3, ZNF507, LGALS13, GPRASP1, DPYSL4, MOG, GRAP2, GUCY2F, KLHL4, FSTL4, MPL, GFRA4, TLR7, ELMO1, MAPK7, NUAK2, SIGLEC8, RASGRF1, PLCH1,
CMKLR2, PAPOLB, CABP1, CRYBA1, BPY2B, ZNF821, APOB, AFF3, TRPC5, SEMA7A, G6PC2, RLBP1, THAP9, CACNA1G, MICAL3, IL4, ARPIN-AP3S2, CCDC177, OR1A2, MYL4, TBC1D22B, EDN2, RNF103, ADRM1, STIMATE,
XCR1, ZNF365, SP4, CEACAM4, CYLC1, NRXN3, JAK2, LNPEP, CREB5, KCNJ10, HTR1D, RTN2, NCR3, ZNF254, MAU2, NR5A1, AGO4, TSHR, GK2, ACOXL, NFASC, RAPSN, SPATA1, PTPRR, TRPC6,
LRCH1, EFNA2, DRD3, GJA3, STMN3, SCARF1, ARHGEF18, P4HA1, MROH9, H4C7, BMP15, PPARA, RIMS3, SEMG1, H2BC14, APLNR, CABP2, GCGR, CCR8, KIF17, RCVRN, LOC124907012, COL9A2, RHEX, ADAMTS6,
SNAI2, HPGDS, PREX2, PMFBP1, HTR3B, TAS2R4, HYI, OTOR, HOXB8, SNTG2, LOC102725023, CEMIP2, LGALS4, SHH, ZNF343, CASS4, PAOX, AFF4, MTMR7, DNAJC28, PROZ, RASL11B, RAB27B, EGLN3, SLC22A8,
SOX1, KRTAP1-3, TTC17, GSTM2, RHD, PLEKHO1, SUPT5H, B3GALT1, GP6, SLC26A1, OR2B2, INSRR, CACNG2, GSC2, BMP8A, GREB1, HTR1A, ANGPTL8, EFCAB6, PCDH11X, TBC1D30, ALPG, SLC13A1, ARHGEF15, MMP23B,
SOX17, IL19, GAN, DCAF13, FAM13C, TRAPPC14, IL12RB1, TMEM156, VASP, ASMT, HTR2C, MYO3A, SLC5A12, HSF1, CES3, NOX3, DIO3, FN3K, WNT7B, STMN4, ZNF350, RAB30, DKK4, PSG3, TSNAXIP1,
SPAM1, OR10H1, NANOS2, LONRF3, PTPN1, SOX3, BTBD7, ADAM29, VTCN1, SCIN, CD55, IL13, IMPG2, LPA, GPR37L1, GTF2IRD2B, PLAAT2, KCNH1, RBM15B, MAFG, ATP4B, ATP6V1B1, CRHR2, GPR15, CA7,
GHRHR, PRTN3, NALF1, CNTFR, ZNF257, DAPK3, RGS11, PLEKHA6, OLR1, MUC3B, GNG13, FUT9, BAMBI, TDRKH, ADCYAP1, KCNIP1, MYH13, ZNF141, SYNPO2, TBXA2R, GPR176, MCF2L2, SLCO3A1, KLK10, GJC2

Decreased expression (1000):
TIMM9, UQCR10, HOXA5, KIF20A, MSMO1, ADI1, ABCF3, DCK, DDIT4, B4GAT1, POLE2, LDHD, CCNB2, SLC25A46, MYC, NIPSNAP1, ANXA7, IARS2, TARBP1, MRPL12, KIF14, NLRP2B, PCNA, MNAT1, TSPAN6,
SACM1L, CCNA2, RPA3, ASCC3, TSEN2, PSMG1, BLCAP, C1QBP, LBR, HDAC2, PSME1, OXA1L, TOP2A, LYPLA1, TMEM50A, MRPS16, CBR1, SCYL3, TSPAN3, PCBD1, SDHB, COG2, STMN1, GLOD4, FASTKD3,
PLK1, SUV39H1, FABP5, BIRC5, TXNDC9, SNUPN, UBE3C, ADH5, TBP, PPA2, CPNE3, NME4, COASY, ELOVL6, MPZL1, GTF2A2, RHOT1, SEMA4D, CBR3, UBR7, CD58, SPPL2A, HACD3, NIPSNAP2, TM9SF3,
SKIC8, GET1, ETFB, CDCA3, LAGE3, SRPRB, PRPF4, NT5DC2, INPP1, SLC35F2, COQ3, TACC3, ALDH18A1, INTS3, DLGAP5, C2CD5, PUF60, ZNHIT3, CHMP6, CENPA, PRCP, FPGS, MRPL3, ATP5MC1, PCCB,
CDK4, LRBA, RMI1, PLS1, INTS14, FKBP3, CDK7, TM9SF1, COQ2, HADH, MRPS7, CSTF3, NNT, CRTAP, CDCA4, SH3D19, ITGAE, POLR2F, CDC20, TMCO1, PGM1, NUP54, OAT, REEP5, MAPK13,
PRMT5, YTHDF2, MAGED1, TEFM, CRYZ, CDK1, PMPCA, XPO1, PPIE, YME1L1, SESN1, ABCE1, SDHC, TFB1M, MRPS2, FLOT2, NIT2, AURKA, POLG2, PSRC1, GALE, SREBF1, EAPP, PSMA4, CDC123,
CDC25B, RWDD2B, NDUFA8, PDHB, RWDD1, TRMT61B, GLB1, TTC19, PSMB8, HEATR3, TMX1, ASAH1, PARP1, ATMIN, NHP2, CHEK2, HSD17B11, CAPZA2, PRUNE1, TLCD3A, MKKS, SRSF2, GTPBP8, THAP11, SNRPB,
GRSF1, CSK, PUM2, ANAPC1, MRPS30, SELENOF, PMS1, CLPX, GOLPH3, ARL6IP5, NDUFB1, PEX3, MKRN2, CAB39, G6PC3, DEPDC1, PFAS, KIF23, CNIH1, ANKRD17, DHX29, DNAAF2, BTN3A2, SLIRP, NUP205,
TOP2B, OXLD1, RPP38, C1GALT1C1, PPP1CA, OXSM, ASF1A, HSD17B12, AURKB, SPTLC1, ACOD1, LGALS3BP, NPR2, COX5A, MTERF3, NEDD8, EXD2, FBXL5, BCL7B, SEC23A, ALG5, PTCD3, POLR2L, SSNA1, MDH1,
FBXO34, GALNT11, TMED3, NAP1L4, PMF1-BGLAP, MGST2, ISCA1, ITPA, SLC37A4, UQCC1, DPY19L4, BLVRA, PCMT1, COA3, UBA3, MRPL46, NUP85, MRFAP1L1, BTBD1, HOXA10, TRAPPC3, AUH, SPTSSA, AMDHD2, TSPYL1,
JTB, RUVBL1, XPNPEP1, SLC25A12, MRPL17, STX10, UBP1, GSTA4, SKP1, POP5, MRPS33, STUB1, CPVL, TRIP13, SNRNP25, TMEM11, UBB, ATP5PF, CST3, DCPH1, ACP6, NUP133, CKAP2, EXOSC4, CISD1,
WDR83OS, DTYMK, TGFBR2, TCTN3, POLR3K, JPT1, NISCH, AP2M1, TDP1, IBTK, USP14, RAB11A, ALDH9A1, ABITRAM, NCAPH, GEMIN2, TMEM165, COG4, ATP6V1G1, UBE2K, ZWILCH, JADE1, AKT1, RETREG3, DDX46,
MAT2A, POLR2B, NSDHL, CAPN7, PPIC, KIAA0586, COMMD8, MAD2L1, TMEM230, ATP5MC3, NARS2, LXN, MPV17, OSGEPL1, CCNC, TMEM187, CCT7, SLC41A3, GGNBP2, USP33, GPD1L, PARP4, TMEM168, TRMT11, WDR12,
FASTKD1, FDFT1, PPP2R3C, TPX2, COMMD3-BMI1, HAT1, PARP16, IARS1, SNX5, FAM216A, ECHDC1, CNPY2, PIP4K2B, DOLK, RCAN2, RHOA, NOC3L, CD320, ACSL3, SLC22A5, SELENOT, NPY, LSM4, SACS, PBK,
MECR, SRSF3, TMEM177, LYSET, COPS4, NDUFB3, MRPL34, HYAL2, ATP5IF1, GNL3, DAG1, RPL39L, ERLIN1, GSTP1, BMPR1A, CENPX, MTDH, CASC3, LSM2, DHX15, MRPL19, CD151, GIN1, ENTREP3, NELFB,
TRIM32, CMC2, GADD45GIP1, NAT10, CD164, TRPC4AP, MOAP1, BACE2, ERAL1, P3H4, RPP30, CRLF3, LRRC47, SYNE2, NEK7, ZDHHC6, HDHD3, MAP3K4, GIPC1, MED28, CDK2AP1, HSPA14, HDDC2, DHCR7, NMI,
TSPAN14, UBE2E1, SMARCD2, SAR1B, ZNF207, CKAP5, TATDN2, NOP56, AP5M1, GAA, DLAT, CDC23, KIF4A, IDH3A, CYREN, HMG20A, PAXIP1, ADSL, UQCRFS1, SF3B3, HMMR, XPO6, ACYP1, CUTC, DCLRE1A,
CTPS1, DENR, ZZZ3, MPHOSPH10, TFB2M, PISD, CLOCK, SNX24, S100A4, ATRAID, GCSH, CHPT1, ELAVL1, TMEM126B, CBX3, ECI2, SNRPF, BOLA1, CGRRF1, ZNF185, BRD3, SPDL1, ZMPSTE24, PHB1, PRKAG1,
CCNF, NDUFA3, MRPL23, URM1, ICMT, TAC4, GET3, EHBP1, DDB1, AFG3L2, ADNP, TRAPPC4, MRPL58, LAMA2, TOMM6, ZBED5, TRIAP1, BUD23, NUP43, RARRES1, ASDURF, RYK, PHKB, LCMT2, LAMC1,
SRP9, NPLOC4, NDUFC1, NOL11, APOO, SNX17, FUCA1, TIMM8B, SLC25A2, CDS2, TMEM267, ASF1B, POLR1A, APPL1, ZNF106, MRS2, MRPL16, NDUFA7, MRPL33, TM2D3, NFU1, MRPS35, TMEM33, PSMD10, WDR43,
XYLT2, KDM1A, ATP5ME, SHOC2, MEMO1, SNX6, PITRM1, SEC61A1, CHSY1, ZNF443, STARD7, RPS6KA3, PPIP5K2, CDC25C, BDH1, POLE3, PAFAH1B3, CHL1, LYRM2, MAPKAP1, PROS1, ICE2, TIMM13, PPP1R8, P4HTM,
MRPL39, SEPHS1, XPC, SLC26A2, SLC25A11, NPM3, SPAG7, ACACA, TECR, ECHS1, HSD17B10, NCBP2, HLTF, WDR82, THOC7, TIPIN, ADPGK, IDI1, SPC25, ODAM, RAD23B, GEMIN4, RBM23, MIS18A, NOL8,
TBC1D4, IFITM2, CREG1, USF2, PIMREG, NECAB3, ARPC5L, KANSL1, HNRNPF, CDKN3, KRT10, ZNF83, GTF2H5, TCERG1, NDUFB6, SHCBP1, CCT5, PGRMC1, MRPS18B, JPT2, BMS1, HOXA1, MRPS27, TMEM43, COMMD10,
RTCB, TSKU, BST2, G3BP1, RFC2, MSL1, HDAC1, PRNP, EMC6, DSG2, SKIC2, BRCA1, RLIG1, LRRC20, RNASE7, ACTR10, SLTM, BCLAF1, ENTR1, TROAP, ARFIP2, CD81, PIGH, GLT8D1, SSBP1,
DUS1L, RABEPK, DHRS11, NIP7, WDR3, PSME3, PHOSPHO2-KLHL23, MAT2B, MARCHF7, PRPS2, PRPSAP2, UROS, ICAM3, CAPRIN1, RBM14-RBM4, RBKS, CTSG, NOAZFP, UBA2, ZBTB38, CLNS1A, FKTN, RPRD2, ZBTB24, DGUOK,
PTPN13, TCFL5, PTPN3, BBS4, NAE1, REV1, GATD3, PDSS2, ERCC6L, ABHD10, TASOR, CUEDC2, GRPEL1, VRK1, TRAK2, ATRIP, CETN2, POLR2D, NAA15, BCS1L, PPP2R2A, PRPF8, CLTC, NDUFS8, TMEM9B,
KRCC1, RNPEP, NDUFB2, GNAI1, CD46, COX7A2, SORBS3, GTF3C4, SGPL1, FERMT1, PDSS1, CTAGE8, MAEA, HARS1, PSIP1, YIF1A, FBXL4, NXT1, DCTD, MCUR1, RDH11, TMEM14B, MED4, PRMT1, TUBG1,
TASOR2, TUBGCP4, PALS1, NCK1, SPG21, SMC4, F8A2, SNRPG, CYCS, ST20-MTHFS, SEC11A, PSMA3, RSAD1, GFUS, RABIF, JADE2, NDUFS1, DEAF1, HSD17B7, RPP40, ATP1A4, EML4, NUDT6, KANSL2, ZDHHC24,
DCAF6, MTPAP, VMP1, LAPTM4B, BASP1, THTPA, RANBP6, SSR1, NEIL3, ARFGAP2, PTS, KAT7, ALG6, ADIPOR2, ANAPC5, IMPA1, NR1D2, DCPS, GINS2, ATP5F1C, ATP5PO, ZBTB25, DCXR, FN3KRP, CENPN,
PARP2, HNRNPR, FOXC1, MRPL15, DPM2, UQCRQ, AKAP10, U2SURP, RTRAF, ZNF189, SRRD, RPS6KA1, MED23, PRMT3, SEC13, SNRPA1, EIF6, PITPNB, CIAO1, MRPS22, PSMD3, ACSL1, BCL11B, SUB1, TTK,
MX2, IFRD2, PRKAR1A, UBE2C, BICD2, PHF2, ARHGAP12, BZW1, NIF3L1, PARL, GNG10, TOM1L1, RPS27L, NPC2, SDHD, PEBP1, ABT1, OLA1, MCM9, PRPF18, RPS26, ALG8, METTL17, TRAM1, GOLPH3L,
SUCLA2, SCAMP2, ORMDL2, ENDOG, TSNAX, HACD1, PTPN20, MBIP, TIA1, RNF4, FKBP10, NPTN, CTR9, GCDH, MRPL42, TXNRD3, SET, SCML1, CSE1L, SLK, RACGAP1, NOLC1, RPL36, TRMT5, SIGMAR1,
TBC1D10C, MYO5C, CEP43, TMEM87A, PACSIN2, MAPKAPK3, DEXI, NSF, FOXO4, NUP210, NME3, TRIP6, DHX40, PNPO, ACTR6, CMTM6, HLF, STN1, TCEAL4, ZNF32, GMPR2, RAB5IF, SYPL1, MDN1, PSMD8,
POLR2M, PCYOX1L, HNRNPK, APRT, RYR1, SERPINB3, ADGRE5, EMID1, STOM, SREK1, WDR41, TMED1, HMGCR, KDELR2, POLDIP2, BLMH, GYS1, PSMB7, EVL, SKAP2, MTO1, GART, SEC23IP, INTS12, SNRPC,
SDR39U1, PTPRA, SPCS1, IDE, SOAT2, POLA2, TSC22D3, SPINK2, PAIP1, GMPPB, YTHDF3, BTBD3, HMGB3, PSMD14, NDN, COX10, CIAPIN1, SLC38A6, VPS26A, COPB1, PFDN1, GSTO1, PPP1R26, PSMB6, GOLM1,
RAN, HMGCS1, GTF3A, VTA1, SRSF7, LIPT1, DHRS4, SOAT1, MOCS2, ASB6, SIX1, TMEM14A, NDUFA1, SPOP, CHUK, USO1, PIK3R4, UXT, LAMTOR2, HNRNPDL, AKAP7, HMGN4, DNM1L, TOMM22, TASP1,
NDUFB11, HACL2, ZNF451, GALNT14, TM2D1, ARPC1A, UAP1, UQCRC2, S100A3, PTDSS1, MTG1, PPP3CB, ENOPH1, HEATR1, DIMT1, URI1, LSM7, SERPINB6, PDCD6, NDUFS3, SMYD2, METTL8, LDLRAP1, IFT46, FBXO3,
TMEM50B, ATP6V0B, GANAB, SUOX, MMS19, NSA2, LANCL1, PRPF3, BRIX1, DARS2, OIP5, ANP32A, EDF1, SOX15, MSRB2, MPZL2, PAM16, UNG, NUCKS1, HEMK2, EPRS1, NCOA4, SCML2, SELL, RALGDS,
PSMB1, MLH3, MOB4, NAA35, MTRR, HINT1, CYFIP1, NME1, THYN1, HNRNPA2B1, TSPAN13, MCUB, FUS, CIB1, SMIM10L1, DBF4, TUBA1B, RPL26L1, IMPDH2, EIF4G1, PPP4R1, EIF4E, RPL36AL, ENTPD6, COX7B,
EIF3I, MCM6, PCTP, EIF4A3, ATF6, PIAS3, PRC1, BCAS3, FASN, PHKA1, FARS2, LRPAP1, RPH3AL, UBE2NL, QDPR, BEX3, DSN1, DYNLRB1, RNF130, FKBP5, UBE2G2, TTC27, TMEM208, SUCLG2, POLR2H
